# CPC006 VCAP 24H-tg101348-11.1

Organism: Homo sapiens
Source: Enrichr library LINCS L1000 Chem Pert
Set type: genes differentially expressed after treatment with a drug or compound
Resource: https://clue.io/

Up-regulated or higher (102):
- CHRDL1 (chordin like 1)
- HLA-DMA (major histocompatibility complex, class II, DM alpha)
- ANKRD2 (ankyrin repeat domain 2)
- CACNA1D (calcium voltage-gated channel subunit alpha1 D)
- WASHC3 (WASH complex subunit 3)
- IL6ST (interleukin 6 cytokine family signal transducer)
- SMYD3 (SET and MYND domain containing 3)
- CDC14B (cell division cycle 14B)
- APMAP (adipocyte plasma membrane associated protein)
- ABI2 (abl interactor 2)
- BAX (BCL2 associated X, apoptosis regulator)
- KCNJ5 (potassium inwardly rectifying channel subfamily J member 5)
- HIGD1B (HIG1 hypoxia inducible domain family member 1B)
- TANC2 (tetratricopeptide repeat, ankyrin repeat and coiled-coil containing 2)
- ETV2 (ETS variant transcription factor 2)
- PRKAR1A (protein kinase cAMP-dependent type I regulatory subunit alpha)
- FAM234B (family with sequence similarity 234 member B)
- NOTCH1 (notch receptor 1)
- ADAM17 (ADAM metallopeptidase domain 17)
- SPAG7 (sperm associated antigen 7)
- PNP (purine nucleoside phosphorylase)
- TAF1A (TATA-box binding protein associated factor, RNA polymerase I subunit A)
- CFH (complement factor H)
- DNMT3L (DNA methyltransferase 3 like)
- LEPR (leptin receptor)
- PID1 (phosphotyrosine interaction domain containing 1)
- ADH5 (alcohol dehydrogenase 5 (class III), chi polypeptide)
- ALDOB (aldolase, fructose-bisphosphate B)
- OTUB1 (OTU deubiquitinase, ubiquitin aldehyde binding 1)
- NABP1 (nucleic acid binding protein 1)
- ZNF586 (zinc finger protein 586)
- SEC63 (SEC63 protein translocation regulator)
- PNLIPRP2 (pancreatic lipase related protein 2 (gene/pseudogene))
- PSEN2 (presenilin 2)
- ANKRA2 (ankyrin repeat family A member 2)
- TMEM230 (transmembrane protein 230)
- RAD50 (RAD50 double strand break repair protein)
- TCF20 (transcription factor 20)
- IL16 (interleukin 16)
- MLNR (motilin receptor)
- BCL7C (BAF chromatin remodeling complex subunit BCL7C)
- CAMK2B (calcium/calmodulin dependent protein kinase II beta)
- KHDRBS3 (KH RNA binding domain containing, signal transduction associated 3)
- SORBS3 (sorbin and SH3 domain containing 3)
- ENPP1 (ectonucleotide pyrophosphatase/phosphodiesterase 1)
- AASS (aminoadipate-semialdehyde synthase)
- CCDC6 (coiled-coil domain containing 6)
- FOSL2 (FOS like 2, AP-1 transcription factor subunit)
- CLEC4A (C-type lectin domain family 4 member A)
- CEP104 (centrosomal protein 104)
- GHR (growth hormone receptor)
- ARID1A (AT-rich interaction domain 1A)
- AHCYL2 (adenosylhomocysteinase like 2)
- PRG4 (proteoglycan 4)
- ANK1 (ankyrin 1)
- PPP2R5D (protein phosphatase 2 regulatory subunit B'delta)
- HLA-DRA (major histocompatibility complex, class II, DR alpha)
- IMPDH1 (inosine monophosphate dehydrogenase 1)
- CA12 (carbonic anhydrase 12)
- ARHGAP28 (Rho GTPase activating protein 28)
- TBC1D1 (TBC1 domain family member 1)
- APPBP2 (amyloid beta precursor protein binding protein 2)
- CCKBR (cholecystokinin B receptor)
- PLPBP (pyridoxal phosphate binding protein)
- EGFR (epidermal growth factor receptor)
- KAT7 (lysine acetyltransferase 7)
- PTPN21 (protein tyrosine phosphatase non-receptor type 21)
- ALOX5AP (arachidonate 5-lipoxygenase activating protein)
- DNAH6 (dynein axonemal heavy chain 6)
- PRPH (peripherin)
- CCNA2 (cyclin A2)
- CCND2 (cyclin D2)
- FGA (fibrinogen alpha chain)
- PKP3 (plakophilin 3)
- APOE (apolipoprotein E)
- EI24 (EI24 autophagy associated transmembrane protein)
- NPAS2 (neuronal PAS domain protein 2)
- ABCC8 (ATP binding cassette subfamily C member 8)
- CXCL5 (C-X-C motif chemokine ligand 5)
- DNAI2 (dynein axonemal intermediate chain 2)
- PRKCQ (protein kinase C theta)
- TALDO1 (transaldolase 1)
- ITCH (itchy E3 ubiquitin protein ligase)
- HIRA (histone cell cycle regulator)
- BMP15 (bone morphogenetic protein 15)
- FERMT2 (FERM domain containing kindlin 2)
- TAX1BP1 (Tax1 binding protein 1)
- FOXC2 (forkhead box C2)
- HAUS5 (HAUS augmin like complex subunit 5)
- NR0B2 (nuclear receptor subfamily 0 group B member 2)
- CLEC16A (C-type lectin domain containing 16A)
- AURKA (aurora kinase A)
- HTR5A (5-hydroxytryptamine receptor 5A)
- RAB3GAP2 (RAB3 GTPase activating non-catalytic protein subunit 2)
- ADCYAP1 (adenylate cyclase activating polypeptide 1)
- CAPN10 (calpain 10)
- MFF (mitochondrial fission factor)
- DSTNP2 (DSTN pseudogene 2)
- LOXL2 (lysyl oxidase like 2)
- HNRNPA3 (heterogeneous nuclear ribonucleoprotein A3)
- KCNH6 (potassium voltage-gated channel subfamily H member 6)
- NR0B1 (nuclear receptor subfamily 0 group B member 1)

Down-regulated or lower (175):
ABHD17A, ACSBG1, ACSL5, ACTB, ADRB2, AGRN, AKAP13, AKR1C1, AKT1, ALDH3B1, ALDH6A1, AMH, AMIGO2, AMZ2, ANAPC5, ANXA2P3, APBA2, ARF1, ARHGAP25, ARHGEF12, ARID5A, ASGR1, ATG2B, ATG4B, ATM,
ATP2C1, ATP6V1D, ATP7A, AUH, AURKA, B3GALT1, BABAM2, BAZ2A, BBIP1, BIN1, BMAL1, BMP1, C6, CABIN1, CACFD1, CALY, CAPN2, CAPZB, CASP10, CCL5, CCNF, CCNH, CCNL2, CCT5, CD209,
CD24, CD44, CDC42, CDC42EP2, CDKN2D, CDV3, CETN3, CISD1, CLCA1, CLIC3, CLINT1, CLSPN, CNOT3, COL8A2, CPA4, CR2, CRISP3, CRK, CROCC, CSNK1G1, CTTN, CYB561D2, CYP1A1, CYP2A7P1, DCUN1D4,
DGKA, DIMT1, DNAJB5, DNAJC28, DOK1, DOK2, DPP6, DTNA, EDA, EED, EFCAB14, EIF1, EIF3G, EPO, EPRS1, EPS8L2, ETHE1, EXTL1, EXTL3, FABP7, FAM13A, FBLN2, FBN1, FBXO11, FCGR2C,
FERMT2, FGF2, FLNB, FN1, FOXD2, FZD7, G6PC2, GART, GFRA4, GPR161, GYS1, HILPDA, HNRNPH2, HNRNPL, ICA1, IFI44L, IFRD2, IGLV6-57, ITSN1, JADE2, KANSL1L, KARS1, KCNJ14, KIAA0485, LILRB3,
LPGAT1, MBNL2, MOG, MRPL19, MSH6, MVB12B, NAV2, NCK2, NIBAN1, NR2E1, NR4A2, NUDT7, NUP210, OPLAH, P2RY13, PAFAH1B1, PCM1, PGRMC1, PRDM4, PRKACA, PROS1, PTMA, RAB11B, RBM6, RFX5,
RPL39L, SEC61A2, SHB, SHLD2, SLC19A3, SMNDC1, SNTB2, SPTAN1, STC1, TATDN2, TENT4A, TG, THAP11, TMEM242, TPD52L2, TRAM2, TRAPPC6A, TRPV6, TUBB6, UBE3B, UBE3C, VPS72, YRDC, ZMYM2, ZNF862
